GSE169155_5_v_7_acetaminophen_mouse
Mus musculus (genes given as human orthologs), Harmonizome dataset RummaGEO Drug Perturbation Signatures

wildtype id apap strain c57bl/6 sex male intraperitoneal injection liver group acute vs alkbh8def id saline strain c57bl/6 sex male intraperitoneal injection liver group acute (RummaGEO, )

Study: GSE169155
Link: https://rummageo.com/term-search?q=GSE169155
Set type: drug perturbation
Association: gene-drug perturbation associations by differential expression of gene following drug perturbation
Measurement: gene expression by RNA-seq

Increased expression (39):
AKR1E2, AURKAIP1, BAAT, BCAT2, BKGD, CCDC40, CNOT8, COL17A1, CSRNP3, CTC1, CXXC5, CYS1, ELOVL1, FAM47E, GTF2H4, LPAR5, MCFD2, METTL16, MRM2, MRPL22, MRPS27, NCR1, NDUFAF3, PATL2, PAX1,
PCMTD2, PEX13, POLD2, PTCD2, RPRD1A, SDHAF2, SEPTIN9, SLC1A1, SLC25A19, SPAG16, STIP1, VSIG8, ZDHHC18, ZNF444

Decreased expression (74):
ABI1, FUS, EIF5, OGA, APBB3, FNBP4, C21orf91, ROBO4, RCAN1, RNF149, DUSP10, NDFIP2, WNT10A, USP15, PICALM, PPFIBP1, ALKBH8, TBC1D15, ING3, SLC2A1, PLSCR5, PRSS55, KLHL29, HEATR9, ACER2,
PIK3AP1, ZSCAN25, SLC22A13, PLIN4, SYTL3, IFRD1, EPCIP, ETF1, C1orf116, GP6, NKTR, ERRFI1, CEP85L, RCC1, LRRC8B, FGF7, GNL2, EFCAB8, DYRK1A, BCL3, BCLAF1, JMJD1C, ABCG4, PPP2R2D, PEAR1,
HMOX1, C4orf17, CAMK2G, HOXD11, ICA1L, ZNF777, CCDC120, HSPB8, ZBTB11, SERINC4, CDH5, CHD7, EPPK1, MAP7, SLC38A2, ERCC5, RETREG1, SCIN, SMG1, CILP2, RGS5, KLHL40, MAP3K5, GALNT15
